Organism: Homo sapiens
Source: Enrichr library HDSigDB Human 2021
Set type: gene signatures collected for Huntington's disease research
Resource: https://www.hdinhd.org/

Genes (1763):
AARS2, ABCA2, ABCA7, ABCA8, ABCB8, ABCD4, ABCG4, ABHD13, ABHD3, ABI2, ABL1, ABL2, ABR, ACAA1, ACADM, ACADVL, ACAT2, ACOT1, ACOT2, ACOT7, ACP1, ACP6, ACSL6, ACTR10, ACVR1,
ACVR1C, ACY3, ADAM12, ADAM15, ADAM23, ADAM33, ADAMTS1, ADAMTS2, ADARB1, ADCK5, ADCY2, ADCY7, ADGRG2, ADGRG6, ADGRL2, ADGRL4, ADORA2A, ADPRH, AFMID, AGFG2, AGMAT, AHCYL1, AIF1, AIFM3, AIM2,
AIP, AK8, AKAP10, AKAP11, AKAP5, AKR1A1, AKR7A2, AKR7A3, AKR7L, AKT1, ALDH3A2, ALOX12B, ALOX5AP, ALOXE3, AMIGO1, ANAPC2, ANAPC5, ANGPTL2, ANKK1, ANKRD24, ANKRD27, ANKRD29, ANKRD63, ANLN, ANO3,
ANP32B, ANP32E, ANTKMT, ANXA5, AOX3P, AP1G2, AP1S1, AP5M1, APBB1IP, APC, APOD, APOL1, APOL2, APOL3, APOL4, APOLD1, AQP1, ARC, ARF3, ARG2, ARHGAP23, ARHGAP42, ARHGAP5, ARHGDIA, ARHGDIG,
ARHGEF1, ARHGEF10, ARHGEF17, ARHGEF9, ARL10, ARL5B, ARL6IP5, ARMC1, ARMCX2, ARMCX5-GPRASP2, ARNT, ARPP19, ARPP21, ARR3, ARRDC1, ARRDC3, ARSA, ARSB, ARSG, ASAP1, ASCC2, ASH1L, ASH2L, ASL, ASPNAT,
ASRGL1, ASTN2, ATAD2B, ATAT1, ATF6, ATG16L2, ATG2A, ATG9A, ATG9B, ATL2, ATP10D, ATP11A, ATP13A1, ATP13A2, ATP1A1, ATP1B1, ATP1B2, ATP2A2, ATP2B1, ATP2B2, ATP5F1D, ATP5F1E, ATP5F1EP2, ATP6V0E2, ATP8B2,
ATP9A, ATXN2L, ATXN7L3B, AUP1, AVPI1, B2M, B3GALT1, B3GAT1, B4GALT1, BAALC, BACE2, BAG6, BATF3, BCL2A1, BEAN1, BEGAIN, BEX1, BEX2, BHLHE22, BHLHE41, BICRA, BIN2, BIRC6, BLOC1S3, BMPR1A,
BNIP2, BNIP5, BRAF, BRF1, BRK1, BRWD1, BTBD8, BUB1B-PAK6, BUB3, BZW1, C1QA, C1QB, C1QC, C1QTNF1, C2, C2CD4C, C3AR1, CA10, CA12, CA2, CACNA2D3, CACNB4, CACNG3, CALCOCO1, CALM1,
CALU, CAMK2A, CAMK2B, CAMK2N1, CAMK4, CAMKK2, CAMSAP3, CAMTA1, CAP1, CAPN3, CAPN5, CAPNS1, CAPNS2, CARD19, CARHSP1, CARMIL3, CARS2, CASKIN2, CATIP, CBR1, CBX3, CBX4, CBX5, CBX7, CBX8,
CC2D1A, CCDC106, CCDC107, CCDC124, CCDC127, CCDC134, CCDC22, CCDC3, CCDC71, CCDC73, CCKBR, CCNG1, CCNL2, CCNYL1, CCNYL2, CCNYL3, CCP110, CD37, CD4, CD81, CD82, CD93, CDC23, CDC27, CDC42BPB,
CDC42EP3, CDC42SE2, CDH20, CDK10, CDK16, CDK17, CDK18, CDK19, CDK5R1, CDK7, CDS1, CELF2, CENPB, CENPT, CENPV, CEP131, CEP250, CEP76, CEROX1, CFAP206, CFAP410, CFAP92, CFB, CGA, CGN,
CHD3, CHD4, CHDH, CHGB, CHL1, CHN1, CHRM3, CHRM4, CHRNA10, CHRNB1, CHST1, CHST11, CHST4, CHUK, CIART, CIB2, CILK1, CITED2, CLASRP, CLCN1, CLCN7, CLDN12, CLDN14, CLDN2, CLEC11A,
CLEC18A, CLEC18B, CLEC18C, CLIC3, CLPB, CLPTM1L, CLTC, CMPK2, CMTM3, CNGA2, CNKSR2, CNNM3, CNOT6L, CNTN6, CNTNAP3, CNTNAP3B, CNTNAP3C, CNTNAP4, COG1, COL11A1, COL12A1, COL16A1, COL20A1, COL2A1, COL4A2,
COL5A3, COL6A2, COLGALT1, COMMD7, COPE, COPS7B, COQ10B, COQ6, CORO1B, CORO7, COX14, COX4I1, COX6A1, COX6B1, CPLANE2, CPLX1, CPLX2, CPLX3, CPNE5, CPNE9, CPOX, CPT1C, CRABP2, CRACD, CRACDL,
CREBZF, CRHBP, CRIP2, CROCC, CRY2, CRYBB1, CRYBB3, CRYZL2P, CSF1R, CSF2RA, CSH1, CSH2, CSHL1, CSNK1G3, CTBP1, CTDSPL2, CTNNA1, CTNND1, CTSF, CTSS, CTXN1, CTXN2, CUEDC1, CUL3, CUX1,
CX3CL1, CX3CR1, CXADR, CYB5B, CYP27A1, CYP2J2, CYP51A1, CYTH1, CZIB, DAB1, DAGLB, DANCR, DAZAP1, DCAF10, DCBLD2, DCLK1, DCLK2, DCPS, DCST1, DCTN1, DDA1, DDC, DDI2, DDIT4L, DDRGK1,
DDX19A, DDX19B, DDX5, DEK, DENND1A, DENND5B, DESI1, DGAT2L6, DGKA, DGKB, DGKZ, DHCR24, DHCR7, DHRS1, DHRS3, DHX57, DIAPH2, DIO2, DIRAS2, DIXDC1, DKKL1, DLGAP1, DMAP1, DMWD, DNAJC21,
DNAJC5, DOCK6, DOCK9, DOK7, DPP10, DPY19L1, DPYD, DPYSL3, DPYSL4, DRC3, DRD1, DRD2, DSEL, DTX3, DUS2, DUS3L, DUSP1, DUSP14, DUSP15, DUSP18, DUSP7, DVL1, DVL1P1, DYNC1I2, DYNC2H1,
DZANK1, DZIP1, E2F2, EBF4, EBPL, ECH1, ECHDC2, ECI2, ECRG4, EDA2R, EDNRB, EEF1A1, EEF1A1P5, EEF1D, EEF2, EEFSEC, EFCAB15P, EFHD2, EFNB2, EGR1, EGR2, EHBP1L1, EHMT2, EID2, EIF4E2,
EIF5A2, EIF6, ELAVL1, ELAVL3, ELMO2, ELOVL4, EMC7, EMC9, EMID1, EMILIN2, EML1, ENC1, ENDOU, ENKUR, ENO2, ENPP6, EPB41L5, EPHX1, ERBIN, ERC2, ERCC2, ERF, ERGIC3, ESRRG, ETNK2,
ETV3, EVI2A, EVI5L, EWSR1, EXD2, EXOC7, EXOSC10, EXOSC4, F5, F8A1, F8A2, F8A3, FA2H, FADS1, FAH, FAHD2A, FAHD2B, FAM110B, FAM124A, FAM168B, FAM171A2, FAM171B, FAM219B, FAM43A, FAM53A,
FAM81A, FANCG, FARP1, FARP2, FAT3, FBF1, FBL, FBLN5, FBXL6, FBXO33, FBXO41, FBXO44, FBXW7, FBXW9, FCGR1A, FCGR1BP, FDFT1, FERMT2, FEZ2, FGF1, FGF10, FGF12, FGF3, FGF9, FHIP1B,
FIBP, FKBP14, FLII, FLOT1, FLOT2, FLT3LG, FMN1, FMO1, FNBP1, FNDC8, FOLH1, FOLH1B, FOLR1, FOS, FOSL2, FOXG1, FOXO4, FOXRED2, FRMD4B, FSD1, FST, FUS, FUT8, FUZ, FXYD1,
FYCO1, FZD10-AS1, FZD3, G6PC3, GABRA1, GABRB2, GABRD, GAD1, GADD45B, GADD45GIP1, GALNT11, GALNT6, GALNTL6, GAP43, GAS2L2, GAS5, GCDH, GCNT4, GDAP2, GDF10, GDPD5, GEMIN7, GFRA2, GFRA4, GGA1,
GH1, GH2, GHITM, GIMAP6, GJA1, GJB1, GJB2, GJC2, GJD2, GLRB, GLRX2, GLT8D2, GLUL, GMPPA, GNA15, GNAI2, GNAO1, GNG10, GNG11, GNG3, GNG8, GNPTG, GOLT1A, GPAA1, GPAM,
GPC5, GPCPD1, GPD1, GPD2, GPI, GPM6B, GPR137, GPR137C, GPR153, GPR158, GPR27, GPR6, GPR62, GPR83, GPR85, GPRASP2, GPX1, GRAMD1A, GRB14, GRB2, GRHPR, GRK4, GRK6, GRM2, GRM3,
GRM4, GRN, GSG1L, GSK3B, GSPT2, GSTM1, GSTM2, GSTM3, GSTM5, GTF2I, GTF3C1, GTPBP6, GUCY1A1, GUCY2GP, GUK1, GXYLT1, H2AC4, H2AC8, H2AJ, H3-3A, H3-5, HABP4, HADHA, HAGHL, HAPLN1,
HAPLN4, HARS2, HBS1L, HCLS1, HCN3, HECW2, HERC6, HEXB, HEY1, HHATL, HHIP, HIGD1A, HIP1R, HIPK3, HIPK4, HJV, HK1, HLF, HMCES, HMGB3, HMGCR, HNRNPD, HNRNPM, HOMER2, HOOK2,
HOOK3, HPCA, HPGD, HPN, HRC, HRH2, HSD17B7, HSPA14, HTR4, HTRA2, HTT, IAH1, ICAM5, IDNK, IER3, IGFBP5, IGFN1, IGSF8, IGSF9B, IL12RB1, IL17RB, IL33, ILKAP, IMP3, INF2,
ING4, INHBA, INSIG1, INSYN2A, INTS1, INTS4, INTS7, IP6K1, IPCEF1, IRF2BP1, IRF7, ISLR2, ITGA9, ITGAM, ITGB4, ITM2B, ITPKA, IZUMO4, JADE1, JAKMIP1, JOSD1, JOSD2, JSRP1, KALRN, KAT5,
KAT8, KCNA1, KCNA2, KCNAB1, KCNAB3, KCNB1, KCNB2, KCNC1, KCNC3, KCNE2, KCNH1, KCNH4, KCNH5, KCNH7, KCNIP2, KCNIP3, KCNJ10, KCNJ13, KCNJ9, KCNMA1, KCNQ5, KCP, KCTD1, KCTD15, KCTD16,
KCTD6, KDM7A, KEAP1, KIAA0513, KIAA1217, KIAA1549L, KIF5C, KISS1R, KL, KLC4, KLF10, KLHL17, KLHL4, KLHL5, KLK8, KNDC1, KPNA3, KPNB1, KPTN, KRAS, KRT20, KRT80, L1CAM, L3MBTL3, LAMP5,
LAMTOR4, LAPTM5, LARGE1, LBP, LCP1, LDHB, LEFTY1, LEFTY2, LENG8, LETM2, LGALS8, LGI2, LGI3, LGI4, LGR6, LIMK2, LINGO1, LIPE, LMBRD2, LMTK1, LMTK3, LONP1, LOXL2, LPCAT2, LPGAT1,
LRBA, LRRC10B, LRRC32, LRRC34, LRRC42, LRRC45, LRRIQ1, LRRN1, LRRN3, LRTM2, LRWD1, LSM12, LSP1, LTBP2, LTBP4, LUZP2, LY6D, LY6H, LYNX1, LYNX1-SLURP2, LZTFL1, LZTR1, LZTS2, MACO1, MACROD1,
MAF1, MAG, MAL, MAN1A2, MAN1B1, MAN2C1, MAP2K2, MAP3K10, MAP3K14, MAP3K3, MAP4K1, MAP4K4, MAP6D1, MAPK1, MAPK10, MAPK12, MAPK3, MAPK4, MAPK6, MAPK8, MAPK8IP1, MAPK8IP2, MAPK9, MARCHF2, MARCHF8,
MARCKS, MAS1, MAST1, MAT2B, MATK, MCHR1, MDFIC2, MED14, MED16, MED24, MEDAG, MEGF11, MEGF8, MEI1, MELK, MET, METTL26, MFAP1, MFAP3L, MGAT1, MIB2, MICOS10-NBL1, MICOS13, MIEF2, MIF,
MIF4GD, MIGA2, MINDY1, MINDY2, MKNK2, MMP17, MMP23B, MOCOS, MON1A, MORN4, MOSMO, MOV10, MPEG1, MPND, MPP3, MPZL2, MRGPRE, MRPL38, MRPL52, MRPS10, MRPS12, MRPS24, MSANTD1, MSANTD2, MSLNL,
MSMO1, MSRB2, MSTO1, MTA3, MTPN, MTURN, MTUS2, MUS81, MVD, MXD1, MXRA7, MYBPC3, MYH7, MYL4, MYL6B, MYLK3, MYO1H, MYO5C, MYSM1, NAA30, NACAD, NAF1, NAGK, NAP1L1, NAPA,
NBL1, NCAM1, NCAN, NDE1, NDRG2, NDRG3, NDST3, NDUFA8, NDUFB9, NDUFC1, NECAB2, NECAB3, NEFH, NEFM, NELL1, NENF, NETO2, NEU2, NEURL1, NEXN, NFE2L1, NFE2L3, NFX1, NGEF, NHEJ1,
NIBAN3, NIPAL3, NISCH, NKX2-8, NLK, NMBR, NOD1, NOL10, NOP53, NOP58, NOS1AP, NPHP1, NPR2, NPTN, NPTX2, NPY, NR1H2, NR4A2, NRBP2, NRCAM, NRG3, NRIP3, NRN1, NRN1L, NRXN3,
NSDHL, NSG1, NT5C, NT5DC3, NTM, NTSR1, NUDCD1, NUDT13, NUDT9, NUMA1, NUP133, NUP93, NXF2, NXF2B, NXNL1, NYAP1, OBSCN, OCEL1, ODAD2, ODF4, OLFM1, OLIG1, OLIG2, ONECUT2, OPCML,
OPRD1, OR10H1, OR10H2, OR10H5, OR4D1, ORC2, OSBP, OSBPL8, OSCAR, OSGEP, OTOF, OTOP2, OTUD3, OTUD7B, OXA1L, P2RX7, P3H2, P4HA3, PABPN1, PACSIN1, PACSIN2, PAFAH1B3, PAK1, PAK5, PAK6,
PALD1, PALM, PAMR1, PANK3, PANK4, PANX2, PAPSS1, PARP12, PARVA, PAXIP1, PCBD2, PCBP3, PCBP4, PCCB, PCDH10, PCDH11X, PCDH11Y, PCDH8, PCDHAC1, PCDHB13, PCDHB8, PCDHGA9, PCDHGC5, PCED1A, PCK2,
PCP4, PCSK2, PCSK9, PCYT1B, PDE10A, PDE1B, PDE3B, PDE5A, PDE7B, PDE8A, PDE8B, PDP1, PDPK1, PDPK2P, PDPN, PDYN, PDZD8, PDZRN4, PENK, PER3, PEX16, PEX5L, PEX6, PFAS, PGR,
PHC1, PHF1, PHKG1, PHTF2, PIANP, PIGO, PIK3CA, PIK3CD, PIK3R3, PIP5K1B, PITPNA, PITPNC1, PITPNM1, PJA2, PKD1L3, PKD2, PKD2L1, PKN2, PKNOX2, PLA2G7, PLCB1, PLCB4, PLCXD2, PLCZ1, PLD1,
PLD4, PLEKHA2, PLEKHB1, PLEKHM2, PLEKHO1, PLEKHO2, PLK2, PLK5, PLOD3, PLP1, PLPP2, PLPP3, PLPPR2, PLPPR3, PLSCR3, PLXDC1, PLXNA3, PLXNB3, PMEPA1, PMP22, PNKD, PNMA3, PNPLA6, POFUT1, POFUT4,
POLN, POLR2A, POLR2M, POLR3A, POMT1, PON2, POU2F2, PPARGC1A, PPARGC1B, PPFIA4, PPIG, PPM1L, PPME1, PPOX, PPP1CB, PPP1R14A, PPP1R16A, PPP1R1A, PPP1R1B, PPP1R9A, PPP3CA, PPP3R1, PPP4R4, PRADC1, PRCD,
PRDM8, PRKAR1B, PRKAR2A, PRKCA, PRKCB, PRKN, PRMT2, PRMT8, PRPF40B, PRPSAP1, PRRC2A, PRRG1, PRRT2, PRSS16, PRSS22, PRSS23, PRXL2B, PSAT1, PSIP1, PSMD3, PSME1, PSORS1C2, PTCD1, PTCH1, PTCH2,
PTGFRN, PTGR2, PTGS2, PTMS, PTN, PTOV1, PTPA, PTPDC1, PTPN6, PTPN7, PTPRD, PTPRT, PTPRVP, PTS, PUF60, PUSL1, PXN, QARS1, QKI, QSOX1, R3HDM1, RAB10, RAB1B, RAB1C, RAB24,
RAB3C, RAB6B, RAB9B, RABAC1, RABGGTA, RACGAP1, RACK1, RANBP2, RAP1GDS1, RASAL1, RASD2, RASGEF1B, RASGRF2, RASGRP1, RASL11B, RASSF3, RBBP7, RBFOX1, RBFOX3, RBL2, RBM20, RBM28, RCAN2, RDX, REEP1,
RELN, REXO1, RFLNB, RFX1, RFX7, RGL2, RGS13, RGS19, RGS20, RGS4, RGS7, RGS7BP, RGS8, RGS9, RGSL1, RHBDD3, RHBDL1, RHOBTB2, RHOQ, RIC8A, RMND5A, RNASE4, RNASEH2C, RNF112, RNF115,
RNF123, RNF135, RNF139, RNF151, RNF215, RNF43, RNGTT, RNPEP, ROMO1, RPH3A, RPL13A, RPL14, RPL18, RPL32, RPL37, RPL39, RPL8, RPLP0, RPLP0P6, RPLP1, RPLP2, RPRM, RPS15, RPS19, RPS2,
RPS20, RPS21, RPS26, RPS26P11, RPS3, RPS5, RPS6KB2, RPS6KC1, RPS9, RPUSD3, RRAGD, RSPO1, RSRP1, RTL1, RTN2, RTN4R, RTP4, RUFY1, RUNDC3A, RUSC2, RYR1, S100A13, S100B, S100PBP, S1PR1,
SAFB2, SALL2, SAMD14, SAMD8, SAMHD1, SAMM50, SAP30L, SBF2, SBK3, SBNO1, SC5D, SCAMP1, SCAP, SCAPER, SCARA5, SCART1, SCD, SCG2, SCG5, SCML4, SCN1A, SCN1B, SCN3B, SCN4B, SCRIB,
SCUBE1, SCYL2, SDCBP2, SDCCAG8, SDF4, SEC14L1, SEC61A1, SEC63, SELENOI, SELENOM, SELPLG, SEMA3F, SEMA4A, SEMA5A, SEMA6C, SEMA7A, SENP2, SEPTIN11, SEPTIN3, SEPTIN5, SEPTIN7, SERPINA3, SERPINB6, SERPINI1, SERTAD1,
SESN2, SETD2, SFMBT2, SFRP1, SFXN5, SGCB, SGTB, SH3BGRL2, SH3RF2, SHARPIN, SHISA4, SHMT2, SHROOM1, SHROOM2, SIK1, SIPA1L1, SIRT2, SIRT7, SKAP2, SKIL, SLA, SLC13A1, SLC16A1, SLC16A6, SLC16A7,
SLC18B1, SLC1A2, SLC1A3, SLC1A6, SLC23A2, SLC23A3, SLC24A2, SLC24A4, SLC25A27, SLC25A38, SLC25A41, SLC26A11, SLC27A1, SLC28A1, SLC2A5, SLC30A1, SLC31A1, SLC35E2A, SLC35E2B, SLC39A10, SLC44A2, SLC45A3, SLC4A11, SLC4A3, SLC4A4,
SLC4A5, SLC6A1, SLC6A11, SLC6A15, SLC6A17, SLC6A20, SLC6A3, SLC75A1, SLC7A11, SLCO1C1, SLCO2A1, SLIT1, SLITRK5, SLITRK6, SLMAP, SMARCD1, SMC2, SMIM10, SMIM10L1, SMIM10L2A, SMIM10L2B, SMIM30, SMIM41, SMYD5, SNAI3,
SNAP25, SNAPIN, SND1, SNHG3, SNRNP70, SNRPA, SNRPB, SNTB2, SNX11, SNX12, SNX15, SNX32, SOCS4, SORBS2, SORCS3, SPARCL1, SPART, SPATA32, SPATS2, SPCS3, SPG7, SPHK2, SPIRE2, SPO11, SPR,
SPRED3, SPTY2D1, SQLE, SREBF1, SRRT, SRSF11, SRSF2, SRSF4, SRSF6, SRXN1, SSC5D, SSPOP, SSR1, SSR4, SSTR1, ST3GAL5, ST6GALNAC3, ST6GALNAC6, ST8SIA1, ST8SIA2, STAC2, STARD4, STARD8, STAT1, STAT6,
STING1, STK16, STK32C, STK35, STMN2, STOML1, STX16, STX1B, STXBP1, STXBP5L, STXBP6, SUGP1, SUN1, SUN2, SUSD2, SV2B, SYNC, SYNE1, SYNGR3, SYNJ2BP, SYNPO, SYNPR, SYT1, SYT11, SYT12,
SYT2, SYTL1, SYTL5, TACC2, TAF15, TAF1D, TAFA1, TAGLN2, TBC1D2, TBC1D30, TBC1D8, TBC1D9B, TBCB, TBCC, TBKBP1, TBL1XR1, TBL3, TCAP, TCEA2, TCF12, TCF19, TCF7, TEF, TEKTL1, TELO2,
TENM4, TERF2IP, TESK1, TFAP2D, TFDP1, TFDP3, TFPT, TFR2, TFRC, TGOLN2, THEM6, TIA1, TIMP3, TJP2, TLCD4, TM6SF1, TM9SF4, TMC3, TMC6, TMCC2, TMCC3, TMEM119, TMEM121, TMEM127, TMEM128,
TMEM131L, TMEM132C, TMEM132D, TMEM141, TMEM144, TMEM14A, TMEM150A, TMEM170B, TMEM177, TMEM184C, TMEM191B, TMEM191C, TMEM200C, TMEM210, TMEM232, TMEM47, TMEM64, TMEM72, TMEM80, TMEM97, TMOD1, TMPRSS5, TMPRSS6, TMTC1, TMX4,
TNFRSF10A, TNFRSF10B, TNFRSF10C, TNFRSF10D, TNK2, TNNC1, TNNT1, TNS3, TOMM20, TOMM40L, TOMM70, TONSL, TP53I11, TPPP, TPR, TPRG1L, TRAPPC14, TREM2, TREML1, TRIM37, TRIM44, TRIM54, TRIM59, TRIR, TRMT9B,
TRNAU1AP, TSC2, TSNAX, TSPAN11, TSPAN2, TSPAN5, TSPAN7, TSPAN9, TSPYL5, TTC17, TTC3, TTC39B, TTL, TTLL11, TTLL7, TTPAL, TTR, TTYH1, TUBA8, TUBB, TUBB2A, TUBB2B, TUSC1, TXNRD2, TYK2,
TYRO3, U2AF2, UBASH3B, UBE2F, UBE2G1, UBE2N, UBE2NL, UBN2, UBTF, UBXN2A, UBXN6, UCHL1, UCK2, UCKL1, UGCG, UGT8, UNC13D, UNC93B1, UPB1, URB2, UROS, USE1, USP11, USP2, USP42,
USP46, USP48, UTS2, UXS1, VAMP1, VAMP2, VAV3, VDAC1, VGLL4, VHL, VILL, VIM, VIP, VMP1, VPS35L, VPS51, VPS72, VPS8, VSIG2, VSNL1, WDR13, WDR26, WDR59, WDR83, WDSUB1,
WFIKKN1, WFS1, WIF1, WIZ, WNK4, WNT10B, WNT3, WNT9A, WRNIP1, WSB1, WT1, WWP1, XAF1, YDJC, YEATS4, YPEL1, YPEL2, YPEL5, YWHAB, YWHAH, YWHAZ, ZBTB1, ZBTB37, ZBTB7B, ZBTB9,
ZC3H7B, ZCCHC12, ZCCHC18, ZCCHC24, ZDHHC1, ZDHHC14, ZDHHC6, ZDHHC9, ZER1, ZFAS1, ZFP57, ZFR2, ZFTA, ZFYVE28, ZKSCAN1, ZMAT4, ZNF148, ZNF169, ZNF219, ZNF281, ZNF335, ZNF341, ZNF444, ZNF488, ZNF513,
ZNF524, ZNF532, ZNF692, ZNF706, ZNF76, ZNF768, ZNF780A, ZNF780B, ZNF878, ZNHIT1, ZNRD2, ZRANB1, ZSWIM5

Gene set: Differentially Expressed Genes In Cortex Of 6 Mon HD Q175 Mice Vs Q20 PMID26900923
Study: PMID:26900923
